Organism: Homo sapiens
Source: Enrichr library LINCS L1000 CRISPR KO Consensus Sigs
Set type: genes differentially expressed after knockdown, knockout, mutation or overexpression of the named gene
Resource: https://maayanlab.cloud/sigcom-lincs/#/Download

Up-regulated or higher (247):
ABCA8, ACKR3, ACTB, ACTG2, ADAM28, ADH5, ADM, AEBP1, AGTR1, AHNAK2, AKR1C1, AKR1C2, AKR1C3, ALDH1A1, ALOX5, AMIGO2, AQP1, AQP3, ARPP19, ATP5MC3, BAG1, BGN, BHMT2, BSG, BTBD3,
C1R, C1S, C3, CA12, CADM1, CASP10, CASP2, CAV1, CCN2, CD163, CD34, CDC42EP3, CDH6, CDO1, CFH, CHGB, CLDN10, CLEC2B, CLIC5, COLEC12, COXFA4, COXFA4L2, CP, CPB1, CRIP1,
CRYM, CSTA, CXADR, CXCL9, CYB5R2, CYBA, DAPK1, DCLK1, DEPTOR, DKK3, DLC1, DNAJC12, DOCK4, DSP, DSTN, DUSP5, DYNC1I1, EIF2S3, EIF5A, ENTPD3, ESR1, FABP4, FGFBP1, FGFR3, FGL2,
FKBP1B, FLNA, FLRT3, FN1, FRZB, GJA1, GLUD2, GLUL, GNAS, GOLT1B, GPER1, GPNMB, GPX3, GSR, HEBP2, HNMT, HNRNPL, IARS2, ICAM1, IFI6, IGFBP2, IGFBP5, IL13RA2, IMP4, INHBA,
INPP4A, IRAK1, ITGAE, KANK1, KAZN, KCTD12, KDM5D, KIF5C, KRT14, KRT18, KRT19, KRT5, LAMP5, LANCL1, LEPR, LMO3, LPAR1, LSM5, LUM, LYPD1, MAOA, MAPK13, MARCO, MDM4, MECOM,
METTL5, MFAP5, MOB4, MRPS30, MS4A6A, MT1M, MUC16, MUC5B, MYH11, MYLK, MYOC, NBPF10, NDN, NDNF, NDRG1, NDUFV1, NEDD4L, NFATC3, NREP, NRIP1, NUPR1, NUTF2, NXN, OGT, OSBPL10,
PAK6, PAPSS1, PAX8, PCSK1, PDAP1, PERP, PFDN4, PLA2G2A, PLAAT4, PLAT, PLBD1, PLCB1, PLK1, PLLP, PLN, PLPPR1, PLTP, PPP1R13B, PPP3CA, PRDX2, PSAP, PSAT1, PTGDS, PTP4A1, PTPRN2,
RANBP2, RARRES2, RASA4, RBP4, RHOD, RNASET2, RNF141, RNH1, RPS5, RTN1, S100A2, SCARB2, SCD, SCNN1A, SCYL2, SELENOT, SEMA3C, SERINC1, SERPINA1, SERPINA5, SERPING1, SLC39A6, SLC4A4, SLCO3A1, SNAP25,
SNCA, SOWAHC, SPARC, SPOCK1, SPON1, SQLE, SSBP1, SSR3, SST, ST6GALNAC2, STAT2, STMN2, STT3A, SV2B, SYT1, TAGLN, TBC1D9, TBL1XR1, TBP, TCIM, TFPI2, TGM2, THAP11, THBS1, THBS2,
TIAM1, TKT, TLR4, TPD52L1, TPPP3, TPRKB, TRAM1, TSPAN1, TSPAN13, TSPAN8, TXN, TXNDC9, UNC50, USP3, VAMP5, VCAN, VSIG4, VSNL1, WSB1, ZBED2, ZNF586, ZNF83

Down-regulated or lower (245):
ABCA5, ABCC5, ABCD3, ABHD6, ACE2, ACOX1, ACTA1, ADGRE1, ADGRE2, AGO3, ANKS1A, ANXA3, APMAP, ARMCX2, ARMCX6, ASXL2, ATN1, ATOX1, ATP1A1, ATP6V1D, ATP8B4, AZGP1, BEX3, BMP2K, C1QL1,
C2CD5, CAPN6, CASKIN2, CCKBR, CCNB1, CCNF, CCR7, CD200, CDC7, CDK13, CDR2L, CEBPA, CEMIP, CERS6, CH25H, CHCHD7, CLDN4, CLEC2D, CLGN, COBL, COG7, CRABP1, CRABP2, CST7, CTH,
CTNNAL1, CTSG, CXCL13, CYBRD1, DAAM1, DIRAS3, DLGAP5, DLK1, DYNC1LI2, DYRK4, E2F2, ECHDC2, EFHD2, EGR2, ENO3, ENOPH1, ENTPD1, ERBIN, EREG, ETV5, EXOC7, F13A1, F2RL1, FABP6, FABP7,
FCER2, FCMR, FKBP10, FNBP1, FUT8, FXYD5, G3BP1, GADD45B, GAL, GALNT1, GAS1, GATA6, GEM, GGA3, GLIPR1, GMPR, GOLM1, GPR183, GRB2, GTPBP8, HMGCS2, HPGD, HSPB6, HSPH1, IKZF1,
IL7R, IRF2BP1, IRF4, ISG15, ITM2A, JMJD6, JPT1, KAT2B, KDM5A, KLF2, KLHL41, KRT15, KRT23, KRT81, KYAT3, LAT2, LGALS3BP, LOXL2, LRIG1, LRRC8D, LYN, MAMLD1, MATN2, MBP, MED13,
MEF2C, MGAM, MRPL58, MRPS7, MS4A1, MS4A3, MSANTD2, MYBPC1, MYH3, MYL5, MYOZ2, NCAPG, NES, NFE2, NMI, NOL11, NR0B1, NR4A3, NUP58, NUP85, OAS1, OLFML2B, OXTR, P3H2, PACSIN2,
PBX1, PDE8B, PHACTR2, PHLDA1, PIK3C2B, PIK3CD, PLAC8, PLAGL1, PLIN3, PLXNA1, PNMA1, PNMA8A, PPP1R10, PRKAR1A, PRKCA, PRL, PRR15L, PSMB8, PXDN, RAP2A, RAPGEF2, RASSF2, RCN1, RGS1, RGS13,
RND1, ROCK2, RRM2, RUNX3, RYBP, S100A11, S100A7, SAMSN1, SAXO6, SCGB2A2, SEC24C, SERPINB4, SERPINB9, SERPINE2, SGCB, SHCBP1, SHOX2, SIRT3, SLC1A5, SLC24A3, SLC26A4, SLC2A3, SLC38A1, SLC46A3, SLC5A6,
SNX11, SOS2, SOX10, SPINT2, SPON2, SPP1, SPRY2, SRGN, SRPX, STAT3, STAT5B, STEAP1, STK10, SYT17, TAOK3, TARBP1, TARP, TBXA2R, TENT5A, TES, TESC, TG, TGFBR2, TIMM23, TMED3,
TMEM158, TMEM94, TNFAIP8, TNFSF4, TNNC1, TOP1, TOR1A, TPSB2, TPST2, TTN, TYK2, TYRP1, UBL3, USP13, VCL, ZBTB38, ZMYM2, ZNF148, ZNF331, ZSWIM8

Gene list: TSAI VEGFA
